Gene set: miR-210 overexpression GSE25162 mcf7:489
Species: Homo sapiens
Database: Enrichr library MCF7 Perturbations from GEO
Study: GSE25162
Set type: genes differentially expressed in MCF7 cells after a perturbation
Resource: http://www.ncbi.nlm.nih.gov/geo/

Up-regulated or higher (305):
ACO1, ADI1, ADM, AIF1L, ALG1, AOPEP, AOX1, APOBEC3B, ARHGAP11A, ASF1B, ATP2B1-AS1, ATRIP, AVEN, BBS10, BCHE, BRAP, BRAT1, BRINP3, BRMS1, BTBD6, C1orf53, C8orf82, CARM1, CCDC137, CCDC183,
CCDC83, CCND1, CDC7, CDCA7L, CDH18, CENPM, CENPS, CENPU, CEP131, CHMP1A, CHMP6, CHST14, CIPC, CLBA1, CNOT12, COMMD9, CORO1A, COTL1, CSTA, CTDSP1, CTSH, CTTNBP2, CYBC1, CYP2B7P, DBNDD2,
DHFR, DHRS13, DHX37, DKFZP586B0319, DLK1, DMAP1, DNAJC1, DOK7, DSN1, DTD2, DYNC2I2, EFHD2, EGR3, EMC3-AS1, EP300-AS1, EPHX4, EPOP, ERRFI1, ETNK2, EXOC3-AS1, FAM110A, FAM222A, FDXR, FERRY3, FIGN,
FOXM1, FRAT1, FRK, FRMD6-AS1, FSTL5, GABRA1, GABRB2, GBE1, GEN1, GGT6, GHR, GLIDR, GPR137C, GPRC5A, GPX8, GRWD1, H2AC11, HEY2, HOMER2, HOXC5, HPGD, HPSE, HRAS, HS6ST2, ILKAP,
INPP4B, INTS5, IPO4, JMJD1C-AS1, KIF15, KIF4A, LAMTOR1, LIG1, LINC00467, LINC01116, LMNB2, LOC100131262, LOC100132884, LOC100287590, LOC100505759, LOC100505880, LOC100506828, LOC100507077, LOC100509558, LOC150051, LOC257396, LOC284014, LOC400099, LOC644613, LOC645166,
LOC728819, LOC728903, LOC729887, LOC90784, LRRC45, MALRD1, MAPK13, MB21D2, MBD3, MCM5, MDP1, MED22, MEIS3P1, METTL1, MICALL1, MNS1, MPND, MPPED2, MSTO1, MTG1, MYBL2, NABP2, NAF1, NAT14, NCAPG,
NCOA5, NEIL2, NELFB, NMU, NOP14, NPY1R, NUAK1, NUBPL, NUDT15, NUDT16L1, NUDT18, OGDHL, P3H4, PAF1, PAK1IP1, PCDH19, PCDHB16, PEBP1, PEG10, PELP1, PIGW, PITPNA-AS1, PKIA, PKN3, PLAC8,
PLAGL1, PLPP6, PNKP, POLD1, POLR1G, POLR2D, PPAN, PPCDC, PPP3CA-DT, PPP3R1, PRIMA1, PRORSD1P, PRPF3, PRRT3, PRTFDC1, PSMG3, PSRC1, PTDSS1, PTGER2, PWWP3B, PYCR3, R3HCC1, RAB33B, RECQL4, RETREG3,
RFTN1, RIOX1, RNF166, RNF169, RRP15, RRP36, S100A7, S100A8, SAC3D1, SACS, SAPCD2, SF3A2, SFT2D2, SFXN2, SGO1, SKA3, SLC16A6, SLC25A21-AS1, SLC25A38, SLC35D4, SLC44A3, SLC4A2, SLITRK6, SMARCD2, SMG5,
SNHG11, SNHG19, SNHG20, SNHG9, SNRNP25, SPATA2L, SPC24, SPC25, SPECC1L, SRRD, ST20-AS1, SURF2, SYDE2, SYTL4, TACC3, TARP, TBC1D10B, TBL3, TCN1, TEAD4, TEDC1, TEDC2, TELO2, THAP7, THOP1,
TIAM1, TIGD1, TIPE1, TIPIN, TLE3, TMA16, TMEM101, TMEM129, TMEM150C, TMEM201, TMEM250, TNNT1, TOMM40, TOMM40L, TOX2, TOX3, TP53I3, TRGC2, TUBBP5, TWSG1, TXNL4B, UHRF1, UQCC3, VASN, VPS4A,
VPS51, WASH2P, WASH3P, WASH7P, WBP4, WDCP, WDHD1, WDR43, XK, ZBTB2, ZBTB42, ZGPAT, ZNF114, ZNF205, ZNF329, ZNF395, ZNF468, ZNF48, ZNF512B, ZNF572, ZNF580, ZNF593, ZNF618, ZNF689, ZNF703,
ZNF768, ZNF804A, ZNF850, ZNRF2, ZXDA

Down-regulated or lower (295):
ABCA5, ACSL1, ACTBP9, ADPRM, AGA, AKR1C1, AKR1C2, AKR1C3, ALDH3B2, ANG, ANKRD36B, ANP32E, ARFIP1, ARL6IP5, ASB12, ATOSA, ATP6V1A, AZIN1, B2M, B3GNT2, BLOC1S5, BMAL1, BMS1P1, BST2, BTN3A2,
BTN3A3, C6orf62, CALU, CAPN7, CCDC170, CCL5, CCN5, CCNG2, CCT2, CCZ1B, CD46, CDH1, CDK7, CDV3, CHMP1B, CHRNB1, CKAP5, CLGN, CMPK2, COG3, COXFA4, CRELD1, CSAG3, CTSLP8, CYP1A1,
CYP1B1, DDX60, DDX60L, DHX9, DIMT1, DNAJB1, DNAJB4, DNAJB9, DSG2, EDEM1, EDEM3, EIF2AK2, EIF4A2, EMC4, EMILIN3, ENO1, ERLIN1, EZR, FDFT1, FOLR1, FOXO3B, FYTTD1, GABARAPL2, GBP3, GDI2,
GEM, GFM2, GFPT1, GINM1, GJD4, GLRX, GNA13, GOLGA8B, GRPR, GTF2H2, H2BC5, HCP5, HERC2P9, HERC5, HERPUD1, HINT3, HIPK1, HLA-A, HLA-B, HLA-C, HLA-F, HLA-G, HLA-J, HMGCS1, HMOX1,
HSP90AB1, HSP90B1, HSPA1A, HSPA1B, IFI27, IFI35, IFI44, IFI44L, IFI6, IFIH1, IFIT1, IFIT2, IFIT3, IFITM1, IFITM2, IFITM3, IFNB1, IFNL1, IFNL2, IGSF10, INSIG1, IRF1, IRF7, IRF9, ISCU,
ISG15, ISG20, KBTBD2, KCNK2, KIFAP3, KITLG, KLF4, LAP3, LAPTM4B, LCN2, LGALS3BP, LMAN1, LMTK3, LOC100131564, LOC100190986, LOC100293553, LOC100505478, LOC100505584, LOC100506266, LOC100506395, LOC100507307, LOC100510649, LOC440434, LOC440983, MAD2L1,
MAFF, MALAT1, MBTPS1, ME2, MGST1, MITD1, MORF4L2, MRPS10, MT1F, MT1H, MT1HL1, MT1X, MT2A, MYOF, NAA20, NAMPT, NBPF20, NCKAP1, NEAT1, NFE2L2, NFKBIZ, NQO1, NR1D2, NR4A2, NTN4,
NUPR1, NUS1, NUSAP1, OAS1, OAS2, OAS3, OASL, OSTC, P4HB, PAPOLA, PARP12, PARP9, PCYOX1, PGM3, PICALM, PIGY, PIK3C2A, PLAAT4, PLPP2, PLSCR1, PMAIP1, PNPLA8, PNPT1, PNRC2, POLR2J2,
PPIB, PPP1R15A, PRELID3B, PRRC1, PSAP, PSENEN, PSMB8, PSMB9, PSMD10, PTPN12, RAB1A, RAB5A, RAD21, RALB, RANBP9, RBM6, RGPD2, RGS17, RHOA, RHOBTB3, RIGI, RIT1, RNASE4, RNFT1, RPAP3,
RRN3, RSAD2, RSRC2, RSRP1, S100P, SAMD12, SAMD9, SAMHD1, SAT1, SCOC, SF3B1, SF3B6, SGPP1, SHFL, SLC12A5, SLC39A6, SLC3A2, SLC71A1, SMG1P3, SMG1P5, SNORA71B, SP110, SPAG9, SQLE, STAT1,
STIP1, STK26, STX16, SUPT16H, TBXAS1, TENT2, TFG, TFRC, TIMP3, TIPARP, TMED2, TMEM135, TMEM165, TMEM178A, TMEM230, TMEM45B, TOB1, TPD52L1, TRIM16, TRIM22, TSPAN1, TTC3, TUBB2A, TWF1, TXNIP,
UBE2L6, UBE2M, UEVLD, UGT1A10, UGT1A4, USO1, USP10, USP18, VAMP3, VAMP7, VEGFA, VMP1, WASHC4, WSB1, XRN2, YWHAZ, ZFP36, ZKSCAN1, ZMAT3, ZNF146
